# AB-78-RM53_0.01uM

Organism: Homo sapiens
Source: Harmonizome dataset NIBR DRUG-seq U2OS MoA Box Gene Expression Profiles
Set type: drug perturbation
Association: gene-drug perturbation associations by differential expression of gene following drug perturbation
Measurement: gene expression by RNA-seq

Dose=0.01uM, Nifedipine, Calcium Channel Blockers;Antioxidants targeting CACNA1C, CACNA1D, CACNA1S, CACNA1H, CACNA1E, CACNA1A, CACNB1, CACNB4, CACNG1 (Novartis, 4485)

Increased expression (14):
RPS14, FAU, RPL18A, C19orf33, RPS29, RPLP1, NDUFA11, RPL37A, TYMS, RPL38, CHST8, OAZ1, MT1E, RPS27

Link: https://pubchem.ncbi.nlm.nih.gov/compound/4485
